Gene set: GSE193258,GSE193259 9 V 6 OSIMERTINIB HUMAN
Species: Homo sapiens
Database: Enrichr library RummaGEO DrugPerturbations 2025
Study: GSE193258, GSE193259
Set type: genes differentially expressed after treatment with a drug or compound
Resource: https://rummageo.com/

Up-regulated or higher (1054):
FAHD2A, MX2, MSLN, TTC38, TP53I11, GGTLC1, GSTT2B, MTMR3, CIRBP, EXOC2, SACK1F, PCDH20, SRMS, CLDN8, IGSF9, RAD51AP2, TRAPPC14, BLCAP, RABEP2, SIRT7, PCDH18, PDIA4, FGFR2, DOK7, TRAPPC6B,
PKHD1, SOS2, TSPAN7, ABCC10, SDCBP2, AGR3, NPEPL1, SYT17, KLHL22, MIMS2, ASPSCR1, OPLAH, NRBP2, XKR7, PNPLA2, GSN, CXCL17, RGS12, HLA-A, SEL1L, GBP4, CLCN7, RAB11FIP4, MAN2A2, RABL2B,
BNIP2, VIPAS39, TMEM179, RRAGB, MMUT, SERPINH1, FXYD3, ZNF641, JAKMIP3, RUNX3, PIGT, NELL1, LMBRD2, RNF43, ERAP2, GPRIN2, MFSD11, WDR91, SESTD1, CASKIN2, TSKU, DOCK2, MYH14, MICALL2, SCAPER,
PIGS, SGCE, GRIA3, BDKRB2, PHYHIPL, IZUMO4, LIMK2, HPS4, SFTPD, PPP1R13L, GGA3, IFT20, TMPRSS11F, TNFRSF11A, DGCR2, ZNF655, INTS15, LRRC75B, TPRN, KDM5D, CLDND1, ECE1, GAL3ST4, TIRAP, HMGCS2,
IL17RC, SH2B1, IL13, PTPRU, CADPS2, SAP30L, NCSTN, EPHX1, DMRTA2, ADGRF4, TRPM4, NFYA, SPNS3, GPC4, HGSNAT, XK, TP53I3, TCP11L1, TUBGCP6, MEGF9, DAPK2, CCPG1, SUN1, GPSM1, GSAP,
LPCAT2, DDR1, CUEDC1, CAPN8, SELENOP, ARHGEF11, CTSD, AHCYL2, PRKCQ, TTC9, H2AC19, SIDT1, FOXC1, CEACAM4, PRSS22, KRABD3, RASD2, MPC1, ZNF517, PARP11, SGK1, ZNF587, SLC39A7, PNMA8A, PRLR,
ZNF629, LMO2, SLC13A2, ADCK1, PPP1R3C, RBM20, GNL1, SLC2A5, RANBP9, GRIK5, PRRG2, GBGT1, HEXD, CRISP3, ZSCAN12, PIGH, PHF2, KIAA1614, HORMAD1, GCNT1, FBXL16, PSG6, TRIM29, FBLN1, CCNO,
MFSD6, COPG2, FARP1, DCAF11, PLCE1, KLF13, CUL9, CREB3L1, GRHL1, AGPAT1, GALNT11, ADGRG1, PABPC4L, PHLDB1, IFT27, CALCOCO2, TP53I13, DNAJB2, CEACAM6, GPX3, C15orf62, C9orf152, HMSD, ATP13A5, BCOR,
TMEM40, ITPKA, PRKCD, AIFM2, TMC6, KCND2, SLC25A45, HOXD3, VSNL1, TSPAN12, PTPRT, EMC10, IFI27L1, CASD1, MAG, USP9Y, SLC1A4, ARHGEF17, IRX1, CBX4, FAM120B, CST4, AHR, AFAP1, SLPI,
FGFBP3, PLEKHG6, RADIL, ZFY, KRT6A, CPA6, SELENON, NUDT14, CD99, ERBB4, SLC25A41, CRTAC1, BRD1, MICA, PJVK, CHAD, RNF144B, RASGEF1B, GLUL, TRIM56, CRELD2, IFITM10, FZD1, WNT10A, DLG5,
MAOA, ZDHHC4, TMEM254, NBEAL2, ANXA6, TEPSIN, RING1, GATA4, PRSS8, C6orf62, BNIP5, LTC4S, TMEM168, KLHL13, FAM234A, SACK1E, FRAS1, DHRS4L2, USP54, TSPAN13, AREL1, ALS2CL, ZNF618, GLI4, ENTREP1,
RIMS1, DUSP22, FLVCR2, LRATD1, SGSM3, MMP14, TSPAN15, KHK, F8A3, DXO, ALDH1A1, FBXW4, FGD3, ZNF250, HOMER3, LTBP3, PRR14, INPP5K, URGCP-MRPS24, ACADSB, LRIG1, SKIC2, FAM236B, IRX2, BLVRB,
ZSCAN26, CNNM1, ANAPC2, ROGDI, TMEM120A, BLTP3A, CCDC92, FAM167A, MTARC2, BRPF3, CDC42BPB, IDUA, FUCA1, CTSB, VSTM2L, GASK1B, HECA, VPS41, JHY, RREB1, GCC1, CEACAM7, MFGE8, TEAD3, NEK8,
NPY4R2, H2BC15, KLC4, NREP, MCF2L, EGLN2, DTX4, RFNG, S1PR3, CUL7, ACD, NCOA1, SECTM1, ADAM8, SPRR3, CLEC3B, MTCL2, DDX3Y, RHBDF1, CFAP90, SETBP1, CMTR1, DIPK1B, BTN3A2, EMP2,
CSRNP3, PNPLA8, APIP, ADGRF5, CELSR1, ZG16B, IRF2BPL, TNRC18, PLXNB2, PELI2, ACSF2, PYCARD, TMED10, PRODH, FBP1, XBP1, ARHGAP9, TRIP11, ABCB6, TJAP1, NEK9, TMEM184A, OSBPL5, SERPINB5, SCNN1B,
ATF6B, PHF12, UNC13B, LY6G6C, SEC14L2, HPX, KIAA0319L, DMRT2, SRRM3, LMNTD2, FRY, IRX6, ARHGAP20, MAB21L4, ARHGAP27, NKPD1, PCDHA4, PXYLP1, H2BC4, TTC28, GABBR1, ABO, CST2, DOCK3, SLC7A10,
S1PR4, EVPLL, NPIPA9, CSNK1E, AUTS2, KHNYN, STON2, GALNS, NR4A2, PODXL, RALGAPA1, PCYOX1, WIPI1, PON2, RNF20, C1orf116, DNAJC5G, BSCL2, DUOXA2, RIMBP3B, EPPK1, RHBDL1, IRF6, RBAK-RBAKDN, SMARCB1,
SLC26A11, RMND5B, ZKSCAN3, WDFY2, UBE2Q2, CHURC1-FNTB, PTPRD, PDK2, LMF2, ALCAM, DRC8, GPR161, TFAP2C, TUT7, ARHGAP35, MAP6, WHR1, PRPF38B, BMP7, SMIM5, TNS1, TWSG1, SNURF, ZFP3, FANCE,
ZNF7, ABLIM3, AKAP8L, WIPF1, C8orf48, EXOC3, CCDC78, F13A1, PARP6, COX19, ANO1, RNF121, COG7, TRAPPC12, DNAL4, DMRTC1B, SOWAHB, CACNA2D3, VWA2, ARRB1, ZFP41, CNPY3, PRAF2, GALNT10, ENPP4,
RXFP1, ARSA, ANKRD13B, MN1, ABAT, PERP, CCDC120, NAPEPLD, PDPR, MAU2, FBXO9, IQCE, GSE1, ANGEL1, DLL4, FAM50B, LGALS3BP, NAGK, PPP6R2, PRR32, DTX3, DHRS9, B3GALT4, IGSF3, KLHDC7B,
SEC24D, MYO1D, HDAC10, COLGALT2, FBRS, CHST12, RNF144A, ACSS1, JARID2, MID2, ATG2B, DHRSX, SYTL2, BCAM, HSPA1L, ATP8B4, DUOXA1, CDH5, STK38, LFNG, PRMT8, STOM, ATP8A1, CYP2R1, UNC119,
TENT5C, JOSD1, LGALS8, MAPK13, EGFL7, AKAP9, HEATR5A, CBX7, BTN3A1, SPTBN5, TMPRSS11E, SLC17A5, GOLGA1, ZNF316, VCAN, PPP1R18, COL28A1, ELAPOR2, NTF4, ALDH5A1, SECISBP2L, CDH23, TANC2, KCNS3, MUC21,
MTURN, LRRC28, PLXDC2, SLC22A23, FBXL17, SLC16A9, STARD10, MAGI3, MAPK8IP1, C2CD3, CCZ1B, CD300C, HUNK, EIF1AY, GNPTG, FBLN7, VPS9D1, SACK1B, ZNF132, SPTB, MBIP, VPS39, ARVCF, ZXDB, TLE3,
GATAD1, NRM, UMODL1, CD82, RABGAP1L, TRIB2, RABGAP1, CROT, SPPL2A, HOXD11, CNTNAP3, SPOCD1, GPR153, ATP6V1G2, NEDD9, LMO3, TRIOBP, EIF2AK1, RNF138, HDHD3, CYTH2, ARID5B, STAP2, IGFBP4, VGLL1,
DRD1, STEAP1, MLPH, WDFY4, TMEM214, CNNM3, LRRC45, LDAF1, MYO5C, KRT14, ZBTB7C, AGPAT2, ALDH3A2, LGMN, PXDN, B3GNT3, CYTH1, ARFGEF3, CD22, NBPF11, DUOX2, GSTM4, KAT8, TPTEP2-CSNK1E, HLA-B,
TLE2, LZTR1, CTSS, SPSB3, JDP2, RPS4Y1, PMM1, CAPNS2, USP18, PIGQ, BUB1B-PAK6, ABCD4, PARP3, PLPPR1, SOCS1, H2BC17, TOM1, ZSCAN29, KLRF1, EVPL, SPINT1, ZNF318, TTLL1, ALDH1L1, CYP1A2,
TP53INP2, MMAB, LAMP3, SLC22A31, FN1, ESAM, BMP3, UBR2, UPK3BL2, RHOT1, SLC35E2B, NKX2-1, YIPF3, CNKSR1, AHNAK2, KLHDC7A, PXDC1, ADAM19, IRX3, B2M, INHBB, PKDCC, SUSD6, ERN2, SIPA1L3,
EVC2, PEG10, MC1R, WNK2, VPS13D, LRFN3, ZNF70, CYB5R1, DGAT1, DOK5, MAGEH1, TDRD10, BTN2A1, CYP26B1, CFDP1, GRAMD4, LDB2, VPS13C, CPLANE1, C6orf47, IDO1, ELMOD3, ABHD16A, CCL15, TMEM191C,
ABCA4, CES4A, H2AC6, CELSR2, HSPA2, NPTXR, SNRPN, SLC39A9, KASH5, SCAMP2, TRIM22, BAG6, DHRS12, FSCN2, TMED4, TNFSF15, C6orf132, LDLRAD1, CDC42BPG, EXOC6B, MYEF2, CTF1, FCGRT, CALML5, TBL1Y,
H2BC21, KCTD20, AP5M1, KLF9, FUT3, PPP2R5C, RAB15, C1orf21, HOXA7, UTY, EP300, HOXD4, ADGRG3, FOXO6, SGPL1, GRIPAP1, IL4R, CNPY4, TTLL11, PNMA6A, EPHA1, TP63, ST6GALNAC1, NAGA, GNE,
RNF217, HOMER2, BANK1, FUT8, GCM2, LGALS9C, SLC16A2, ARFGAP3, S100A4, PPP1R9A, RTN4R, TMEM87A, KIF13A, TMUB2, SLC25A29, MINDY3, DENND6B, SYK, HLA-E, CREB3L2, EPB41L4A, PLEKHM3, SVOPL, ARHGEF1, KLK13,
SPNS2, CHRND, C1QL3, CAMK2G, KDM7A, PSD4, CYFIP2, ERO1B, PRTN3, RNF135, CYBC1, RNF39, FOXA1, CAPN1, TMEM150A, ANKMY2, MMP11, TUB, C6orf89, EFNA4, ALPL, LIFR, KDELR3, PSEN1, TRIM38,
VPS35L, DISP2, CEACAM19, NEBL, IP6K3, PON3, USP11, B4GALNT2, DCAKD, RETREG1, FBXL7, SLC26A5, ZFTRAF1, FBLN2, TMPRSS6, GLCE, CNOT12, TBL1X, GUSB, HS6ST1, ADCY9, ELMO2, RAB40C, FAM174B, TCEA3,
CREBBP, CLCNKA, GNA14, PORCN, SNX19, ZNRF1, RNASE6, CATSPERB, ZC3H7B, ACP2, H4C15, CLIC5, ZSCAN16, LITAF, SLFN5, IGSF8, ERBB2, CYB5R3, TRIM4, CYP27C1, PPP1R11, SDR42E1, SERINC2, DCAF5, LIN7A,
MOB3C, CNGA3, OLFML2A, LRP3, MYMX, TMEM61, COL5A1, WBP1, PLEKHG4B, ECH1, EPHA7, STIM1, BLVRA, MBTPS1, PLEKHA7, TINF2, UBE2H, ZNF362, CIAO3, ZKSCAN8, MMP24OS, LYLDT1, MAPK11, EPB41L1, ZNF747,
SLC6A14, SMPD1, ZMYND11, NKD1, ATOSA, TACC2, GLYAT, PTPRN2, PTGS2, HFE, UPK3A, PPFIBP2, SNED1, ANG, UCHL1, ADAMTS14, RP9, KLF5, TRIM27, ARK2C, ST3GAL4, SNX33, GTPBP1, TCF7L1, DMWD,
TARS3, RAB4B, SMIM29, SLC38A10, SLCO3A1, CLN3, DOP1A, CD55, ZNF512B, HSPG2, NIBAN1, NHERF2, CREG1, TRIM3, ZSWIM5, SH2D3C, INA, MYOZ1, MUC20, APOBEC3G, CHORDC1, PLAT, GRHL3, PACS2, TCF20,
CYP2S1, CTNND1, H3C7, AP3S2, SAMHD1, HGFAC, WNT11, WNT5A, FTH1, LGI3, FBH1, ATXN1, CCDC40, NLRC5, TBXT, UNC5B, MVB12B, EML1, LAMA4, KIF26B, OTUD5, HDAC6, SUN2, TRIM63, NR3C2,
GSTP1, SLC29A3, SIRT3, PRDM11, GTF2I, VPS52, MXRA8, EPHB3, TMEM71, NYNRIN, KLHL36, TMC5, BRAT1, NAPRT, GTF2IRD2B, METRNL, COL23A1, BID, SERHL2, KRT13, NDRG2, BEAN1, ARNT2, LRRTM1, H2BC5,
GAS2L2, USP51, TMEM63B, DYRK1B, ST6GALNAC2, LARGE1, TLR4, SORL1, RAB19, WASHC2C, CDC50B, GGA1, CXCL16, GPAT2, FBN1, TEAD2, GTF2IRD1, APCDD1, WDR13, CABIN1, BAAT, KIFC2, SULT1A2, B3GNT9, TLE5,
LEF1, ASAH1, NUMA1, DOCK8, SIRAL2, PICK1, LGALS9, ZNFX1, FA2H, CBFA2T3, TRAF4, NRCAM, PLXNA2, BMAL1, RAB11FIP3, H2AC11, LRRC37B, HLA-C, DMPK, AMOT, CPNE1, PRSS27, TAPBP, ACAP3, PRKCSH,
BCAS1, LGR5, FOXN3, CRY2, STX4, CLIC6, TFCP2L1, SDC1, SEMA4A, MED16, BICRAL, TRIM7, AMZ1, AKR1E2, F8A2, ATP13A4, SHROOM4, GPR12, PTGES, H1-2, VILL, ITIH2, PRKCH, PSTPIP2, CASTOR2,
EXOC7, RASSF3, CSTA, LMF1

Down-regulated or lower (1181):
ABCA1, ABTB3, ACACA, ACADM, ACLY, ACOX3, ACSL4, ADAMTS15, ADAMTS16, ADAMTS9, ADAP1, ADAT2, ADGRE5, ADTRP, AEBP2, AFG2A, AGO2, AGPAT4, AGPAT5, AGTPBP1, AIFM1, AK2, AKAP10, AKT3, ALG10B,
ALPK3, AMMECR1, ANAPC5, ANKRD17, ANKRD28, ANKZF1, ANLN, ANO4, ANP32E, AOC3, APEH, APOL1, APPL1, APPL2, AREG, ARFGEF1, ARHGAP11A, ARHGAP18, ARHGAP19, ARHGAP29, ARHGAP42, ARHGAP44, ARHGEF7, ARL14, ARLN,
ARSL, ARTN, ASAP1, ASPH, ASPM, ASPNAT, ASXL1, ATAD2, ATF7IP, ATG7, ATN1, ATP11C, ATP5F1B, ATP5MC3, ATP5PB, ATP6V1C1, ATPAF1, ATXN2, AURKA, AURKB, AZIN1, AZIN2, BABAM1, BABAM2, BACC1,
BAG2, BATF3, BBS7, BBX, BCAT1, BCL10, BEND4, BEX3, BHLHE41, BHMT2, BICC1, BLM, BLTP3B, BNC2, BNIP3, BOD1L1, BORA, BRCA1, BRCA2, BRD8, BRDT, BRWD3, BTBD3, BTC, BTF3L4,
BTG3, BUB1, BUB1B, C12orf75, C17orf58, C18orf54, C21orf91, C5orf34, C5orf63, CADPS2, CALHM2, CALM3, CAND1, CAPZA1, CATSPERZ, CAVIN3, CBX5, CCBE1, CCDC122, CCDC15, CCDC169, CCDC18, CCDC198, CCDC51, CCDC77,
CCDC85B, CCDC88A, CCNA2, CCNB1, CCNF, CCNG1, CCT4, CCT6A, CCT8, CDA, CDC14A, CDC20, CDC25C, CDC27, CDC45, CDC7, CDC73, CDCA2, CDCA3, CDCA5, CDCA7, CDCA7L, CDK1, CDK2, CDK4,
CDKN2A, CDKN3, CDT1, CENPA, CENPE, CENPF, CENPH, CENPI, CENPK, CENPL, CENPU, CEP128, CEP170, CEP295, CEP83, CEP97, CFAP20DC, CGGBP1, CHAF1B, CHCHD2, CHCHD4, CHD1L, CHD7, CHDH, CHEK1,
CHML, CHMP2B, CHMP4C, CHRAC1, CIP2A, CKAP2L, CKAP5, CKS1B, CKS2, CLIP4, CLNS1A, CLPB, CMC1, CMSS1, CMTM7, CNKSR3, CNOT1, CNOT10, CNOT6, CNTLN, CNTNAP2, COASY, COPS5, COQ2, COQ3,
COQ9, COX10, COX15, CPNE7, CPNE8, CPSF3, CPT2, CRLS1, CSDE1, CSE1L, CSF1R, CSNK2A2, CSPP1, CSTB, CT83, CTHRC1, CTNNB1, CUL4B, CWC27, CXADR, CYB5R5, CYBA, CYRIB, CYTIP, DARS1,
DARS2, DAZAP1, DBNDD1, DBT, DCAF13, DCAF15, DCK, DCP1A, DCP2, DCPH1, DCPS, DDHD2, DDRGK1, DDX10, DDX11, DDX43, DDX55, DEMA1, DENND5B, DEPDC1, DEPDC1B, DFFA, DHDDS, DIABLO, DLGAP5,
DMRTA1, DNAH11, DNAJC22, DNAJC6, DNAJC7, DNMT1, DOCK7, DONSON, DPY19L4, DSCAM, DSE, DSG2, DTD1, DTL, DUSP16, DUSP6, DVL1, DYNC2H1, E2F8, ECT2, EDIL3, EFR3A, EGFLAM, EGFR, EGLN3,
EHD2, EIF2A, EIF2B1, EIF2B3, EIF3E, EIF4A1, EIF4B, EIF4EBP1, EIF4G3, EIF5AL1, ELMOD1, ELOC, ELOVL2, ELOVL6, ELP5, ELP6, EMC2, EME1, ENAH, ENDOD1, ENO1, ENO2, ENPEP, EP400, EPB41L2,
EPN2, EPRS1, EPS15, EPS8, ERBIN, ERCC6L, EREG, ERGIC2, ERI1, ERICH1, ERICH5, ESCO2, ESF1, ESPL1, ETV4, ETV5, EXO1, EXO5, EYA3, EZH2, F2R, F2RL3, FAF1, FAM162A, FAM199X,
FAM216A, FAM86B1, FANCB, FANCD2, FANCG, FANCI, FANCM, FASN, FAT4, FBL, FBXL13, FBXO10, FBXO21, FBXO32, FBXO5, FCHO1, FGFR4, FIGN, FIP1L1, FIRRM, FKBP1A, FKBP5, FLVCR1, FMNL2, FMNL3,
FMR1, FNTA, FOXJ3, FOXL1, FOXM1, FOXRED1, FRG1, FRMD4B, FRRS1, FSD1L, FUBP1, FXR1, FXYD5, FZD9, GABPA, GABRB3, GABRR1, GALNT6, GAPDH, GART, GAS2L3, GATA3, GATC, GBE1, GCSH,
GDI1, GFOD2, GINS2, GINS4, GIPC3, GIT2, GJA3, GJB7, GJD3, GLIS3, GLMN, GMNN, GMPS, GNAI3, GNG12, GNG4, GNL3, GNPDA1, GNPDA2, GNPNAT1, GNS, GOLGA8A, GOLT1A, GPHN, GPN3,
GPR137C, GREB1L, GRIN2D, GRK6, GRSF1, GSTCD, GTF2E2, GTF2H3, GTF3A, GUF1, H1-3, H2AX, H2BC9, H3C7, HAUS6, HAUS8, HAVCR1, HCAR1, HDAC1, HDAC8, HDGF, HDGFL3, HDX, HELLS, HENMT1,
HFE, HHEX, HHLA1, HIF1A, HILPDA, HIP1, HIVEP3, HJURP, HKDC1, HMBS, HMGA1, HMGB2, HMMR, HNF4G, HNRNPA1, HNRNPH2, HOOK1, HOXA10, HOXA3, HOXA9, HOXC10, HPRT1, HPS3, HS2ST1, HSDL2,
HSP90B1, HSPA13, HSPA4L, HSPD1, HYI, IDS, IFI30, IGF2BP1, IGF2BP2, IMMT, IMPA1, IMPDH2, INCENP, INTS10, INTS13, INTS7, INTS8, IPO8, IPO9, IQGAP3, ITGA5, ITGB3BP, ITPR2, JADE1, JAK1,
KCNAB3, KCNIP3, KCTD14, KDM1A, KDM4A, KDM5A, KIAA0586, KIAA0753, KIAA1549L, KIF11, KIF14, KIF15, KIF18A, KIF18B, KIF20A, KIF20B, KIF24, KIF2A, KIF2C, KIF4A, KIRREL1, KLHL23, KLHL5, KLHL8, KLHL9,
KMT2A, KNL1, KNSTRN, KNTC1, KRTAP4-1, LAGE3, LAMC3, LAPTM4B, LARS1, LARS2, LAS1L, LBR, LCK, LDHA, LDHB, LDOC1, LETM2, LGALS1, LIAS, LIAT1, LIN54, LIN9, LMNB1, LMO4, LNX1,
LOC112694756, LOXL2, LPCAT1, LRATD2, LRIF1, LRP12, LRP8, LRPPRC, LRRC40, LRRFIP1, LRRIQ3, LRRK1, LSM12, LSM3, LYPLA1, MACF1, MAD2L1, MAGEB2, MANF, MAP2K1, MAP3K15, MAP3K20, MAP3K21, MAP7D3, MAPKAPK5,
MASTL, MCCC2, MCM4, MCM6, MCM8, MDH1B, MED12, MED14, MEIOC, MELK, METAP1, METTL15, METTL3, MGME1, MICB, MICOS10-NBL1, MIER1, MIS18A, MIS18BP1, MKI67, MKKS, MLH1, MLLT10, MMACHC, MMD,
MORF4L2, MPHOSPH9, MRE11, MRPL16, MRPL24, MRPL37, MRPL39, MRPL42, MRPS17, MRPS22, MRPS25, MRPS30, MRPS35, MSH2, MSL3B, MTAP, MTARC1, MTBP, MTCL3, MTDH, MTF2, MTFR1, MTMR9, MTPAP, MTREX,
MTRFR, MYBL1, MYC, MYCBP, MYH10, MYLK, MYO1E, MYO9B, NAA25, NABP2, NACA, NAP1L1, NASP, NAT8, NBPF8, NCAPD2, NCAPD3, NCAPG, NCAPG2, NCAPH, NCKIPSD, NDC1, NDC80, NDFIP2, NDUFAF3,
NDUFAF6, NEB, NEDD1, NEFM, NEIL3, NEK2, NELFA, NEMP1, NFIB, NFRKB, NFX1, NFXL1, NGLY1, NKRF, NMD3, NME2, NME7, NOAZFP, NOB1, NOD1, NONO, NOTCH2, NOVA1, NPEPPS, NPM1,
NPRL2, NR5A2, NRDC, NRP1, NRSN2, NSD2, NSD3, NSUN4, NT5E, NTAQ1, NUCKS1, NUDCD1, NUDT6, NUF2, NUP107, NUP205, NUP210, NUP37, NUP88, NUSAP1, OAF, OAS3, OAT, ODF2, ODF2L,
OLA1, OLFM4, OOEP, OR2AG2, OR3A3, OR4C6, ORC6, OS9, OSBPL10, OSGEPL1, OXNAD1, OXSM, OXSR1, P2RX5, P4HA1, PA2G4, PABIR2, PABPC1, PABPC4, PAG1, PAICS, PALS2, PARD3, PARPBP, PAX8,
PBK, PCCB, PCDHGA5, PCDHGC3, PCM1, PCOLCE2, PDHB, PDPK1, PET117, PEX5, PFDN2, PFKFB4, PFKM, PFN2, PGAM4, PGK1, PGM1, PGM2, PHB2, PHF6, PHF8, PHKG1, PHLDA1, PHTF1, PIAS2,
PIMREG, PIP4K2A, PIP4K2C, PITPNM3, PKIB, PKN2, PLEKHA5, PLEKHA6, PLEKHF2, PLEKHG5, PLIN2, PLK1, PLK4, PLOD2, PLP2, PMS1, PNPO, POC1A, POC1B, PODNL1, POLA1, POLA2, POLD3, POLE, POLK,
POLR1A, POLR1E, POP5, POTEE, POTEF, POU2F1, PPA2, PPARG, PPFIA4, PPIH, PPIP5K2, PPP1CC, PPP1R12A, PPP2R2A, PRC1, PRDM4, PRDX1, PRELID2, PRELID3B, PRIM1, PRKAA2, PRKCA, PRKDC, PRMT3, PRMT6,
PRPF38A, PRPS2, PRR11, PRR13, PRR5L, PRR7, PRSS21, PRTFDC1, PSD3, PSIP1, PSMD6, PSMD9, PSPH, PSRC1, PTBP2, PTCD2, PTGES3, PTGS1, PTMA, PTPN11, PTPN13, PTPRG, PTTG1, PUM1, PWWP2A,
PXMP2, QRICH1, R3HDM1, RAB2A, RAB33B, RAB3A, RAB3B, RABEP1, RABGGTB, RACGAP1, RACK1, RAD21, RAD21L1, RAD51AP1, RAD54B, RAD54L, RALGPS2, RAMP1, RAN, RAP2C, RASA3, RBBP9, RBM12B, RBM7, RBMX2,
REEP4, RFC3, RFC4, RFC5, RFT1, RGS22, RHNO1, RHOA, RIC1, RIMKLA, RIN1, RIPK2, RLF, RLIM, RMDN1, RNASEH2A, RNF123, RNF168, RNF2, RNF212, RNF220, RPE65, RPGRIP1L, RPL11, RPL14,
RPL15, RPL19, RPL22, RPL22L1, RPL23, RPL26, RPL29, RPL32, RPL36A, RPL5, RPL6, RPL7, RPLP0, RPRD1A, RPS3, RPS4X, RPS6, RPS8, RPSA, RRM1, RRM2B, RTCA, RTL1, RTL3, RUMY2,
RUMY4, RUNDC3B, S1PR1, SACK1D, SAP130, SART3, SASS6, SBNO1, SCAF4, SCAMP1, SCAMP5, SCARB1, SCGB3A2, SCLT1, SCMH1, SCN8A, SDCBP, SEC14L4, SEC23B, SEC24B, SEC61G, SELENOI, SEMA3E, SERBP1, SERF1A,
SERPINA2, SF3B3, SFMBT1, SFXN5, SGK3, SGO1, SGO2, SH2D5, SH3BGRL, SHCBP1, SHMT1, SHMT2, SHOC1, SHQ1, SIGMAR1, SIKE1, SINHCAF, SKIC3, SLC16A12, SLC19A1, SLC25A15, SLC25A2, SLC25A5, SLC2A13, SLC30A9,
SLC37A2, SLC39A10, SLC45A3, SLC4A4, SLC4A7, SLC4A8, SLC6A11, SLC6A4, SLCO1B1, SLCO4A1, SLTM, SMAP2, SMARCC1, SMC3, SMC4, SMIM10, SMN2, SMOX, SNAI1, SNRPA, SNRPF, SNUPN, SNX10, SNX16, SNX2,
SNX5, SNX7, SOAT1, SOS1, SPAG5, SPART, SPATA24, SPATC1L, SPATS2, SPC24, SPC25, SPECC1, SPESP1, SPIN4, SPRED1, SPRED3, SRBD1, SRGAP2, SRGAP2B, SRGAP2C, SRP72, SRSF12, SRSF9, SSBP4, SSRP1,
SSX2IP, STAC, STAG2, STAU2, STC1, STIL, STK26, STOML2, STRBP, STXBP1, STYK1, SUDS3, SUMF2, SYNE1, SYNGAP1, SYNJ2, SYT12, SYT14, TAC4, TACC3, TAF1, TAF1D, TAF5, TANGO6, TASOR,
TASP1, TBC1D1, TBC1D30, TBC1D31, TBC1D32, TBC1D4, TBK1, TCEA1, TCEAL9, TCEANC2, TCERG1, TCF24, TCF7L2, TERF1, TERT, TFAP2A, TFCP2, TFPI, TGM5, THNSL1, THOC2, THOC3, THUMPD3, TIAM1, TICRR,
TIMD4, TIMELESS, TIPARP, TIPRL, TM4SF1, TM4SF18, TMA16, TMED5, TMED8, TMEM135, TMEM150B, TMEM154, TMEM156, TMEM263, TMEM69, TMEM70, TMF1, TMPO, TMTC2, TNFRSF10A, TNFRSF25, TOM1L1, TOMM34, TOP1, TOP2A,
TOPORS, TOX4, TPD52, TPD52L1, TPI1, TPX2, TRABD2A, TRAP1, TRIM10, TRIM55, TRIT1, TRMT10B, TRNAU1AP, TRNP1, TROAP, TRPS1, TSC22D2, TTC19, TTF2, TTK, TTLL4, TUBA1B, TUBA3E, TUBG1, TXNDC12,
TXNRD1, TYMS, U2SURP, UACA, UBA3, UBAP1, UBASH3B, UBE2C, UBE2E1, UBE2E2, UBE2E3, UBE2K, UBE2N, UBE2T, UBE2W, UBR5, UCHL3, UCK2, UGCG, UHRF2, UNC13D, UPF3B, UQCRC1, UQCRH, UROD,
USP1, USP24, USP25, USP33, USP4, USP46, UST, VAMP5, VCPIP1, VDAC3, VEGFC, VHL, VIRMA, VOPP1, VPS29, VPS37A, WAC, WARS2, WASF1, WASF3, WDFY1, WDHD1, WDR12, WDR54, WDR6,
WNK4, WRN, XAGE1A, XIRP2, XPO7, XPOT, XRN2, XYLB, YARS1, YBX1, YBX3, YEATS2, YEATS4, YWHAZ, ZBTB10, ZBTB18, ZCCHC9, ZFAND1, ZFAT, ZFP82, ZFYVE9, ZGRF1, ZIC2, ZMYM1, ZNF121,
ZNF141, ZNF232, ZNF239, ZNF257, ZNF280A, ZNF280C, ZNF300, ZNF395, ZNF43, ZNF532, ZNF605, ZNF621, ZNF626, ZNF654, ZNF66, ZNF665, ZNF680, ZNF706, ZNF718, ZNF721, ZNF724, ZNF732, ZNF85, ZNHIT6, ZP3,
ZPR1, ZRANB2, ZSWIM6, ZWINT, ZYG11A, ZZZ3
